Set: SMARCB1
Species: Homo sapiens
Database: Harmonizome dataset LINCS L1000 CMAP CRISPR Knockout Consensus Signatures
Description: SWI/SNF related, matrix associated, actin dependent regulator of chromatin, subfamily b, member 1. The protein encoded by this gene is part of a complex that relieves repressive chromatin structures, allowing the transcriptional machinery to access its targets more effectively. The encoded nuclear protein may also bind to and enhance the DNA joining activity of HIV-1 integrase. This gene has been found to be a tumor suppressor, and mutations in it have been associated with malignant rhabdoid tumors. Two transcript variants encoding different isoforms have been found for this gene. [provided by RefSeq, Jul 2008] (NCBI Entrez Gene Database, 6598)
Link: https://ncbi.nlm.nih.gov/gene/6598
Set type: gene perturbation
Association: gene-gene associations by differential expression of gene A following perturbation of gene B
Measurement: gene expression by L1000 assay

Increased expression (250):
IKZF1, RPS4Y1, E2F2, SPON2, STEAP1, CHI3L1, GAS1, TMEM158, INHBA, KDM5D, COL10A1, VAMP1, KRAS, CARMIL1, MMP12, EMX2, CD44, ESR1, SERPINF1, THBS1, VTCN1, MME, MTERF3, HMG20B, RESF1,
GLUL, RAB11FIP2, NUP85, TNFSF4, TNC, ADAM9, CXCL5, PAXIP1, HOXB2, SATB2, SULF1, HBD, NPM3, ABCC4, CLEC5A, PPP1R3C, RGCC, SPRED2, FZD6, PLTP, ENO2, EML3, CEL, PPBP, COL11A1,
MAN2A1, MMP9, UFM1, CYP1B1, SOD2, MRPS12, PCMTD2, S100A9, PRKAR2B, F13A1, DPP4, CTSB, HSD17B6, PLBD1, PSRC1, ZNF12, LOX, TIMM22, DDX3Y, NRGN, NME4, VTN, JMJD6, MRPL58, RAB25,
BOLA1, BAG2, RPS5, SELENBP1, POLE2, COMP, RGS4, CRYM, SLC1A3, PRDX4, RNASE1, RAP2C, CEMIP, DPYD, MOXD1, LTBP2, WT1, TPM4, ENOPH1, SIRT3, ERBIN, CIAO3, GARS1, IPO5, GREM1,
MFAP5, PRP4K, REXO2, CDH11, CCNG2, AASDHPPT, SAMSN1, ISOC1, CD99, RASGRP1, ZNF217, MAOB, THAP11, SLC35D1, NPY, COPS7A, ANKS1B, DAP3, PANK3, DEPP1, TWSG1, TNFAIP8, BRD4, YBX3, FCER1G,
HOXC6, MREG, GLUD2, FZD1, SFRP4, ALB, FCGR2A, PDCD10, TAF1D, EEF1AKMT3, HSD17B8, SPR, MAFB, CAMK2N1, TBXA2R, ZFPM2, CDK14, RGS10, RPL10, CCNA2, NVL, MDK, GNPTAB, POLR1D, TGIF1,
MAP4K3, ZNF83, APOA2, ADAM10, DEFB1, NCAPD2, PRKCI, PRUNE1, ZNF239, CITED2, TNPO1, RAMP1, PLS1, ACVR1B, GPR37, ACAD8, COXFA4, ENC1, RASA1, FBXL4, HBQ1, H1-2, NCKAP1, C1QB, EPHX2,
NEK3, MYH10, FAM162A, GLUD1, MACROD1, LRRC15, RBM3, VSNL1, NOL11, FBXO3, ANP32E, TMPRSS2, NELL1, ABCC5, ZNF468, EOGT, SLC27A5, MPZL2, NIPSNAP2, AEBP1, EFR3A, PACSIN3, MEIS2, TMEM109, PLCL1,
MOK, SYT1, USP32P2, CPOX, LEF1, BAMBI, SLC17A7, CERS6, TUT4, MED17, WNK1, HMGCR, F12, ICE2, ARHGEF10, SPON1, HOXB6, TAF4, IDH1, GRB2, HMGB1, RNPS1, SEH1L, PTPRF, COBLL1,
SPP1, FEZ2, PRELID3B, ADGRG6, PF4, PRKCA, RAP2B, CEP192, DNTT, GAMT, NUP54, PRCC, AHSG, CYP2E1, COL4A5, NCAPD3, PIK3CA, THUMPD1, SH3TC1, SMC3, DOCK4, AFF1, CPSF1, GLS, CFLAR

Decreased expression (250):
IFI27, ISG15, IFITM1, IFI44L, IFI6, AKR1B10, AKR1C3, STK10, IFIT1, DLK1, SLPI, MX1, HSPB8, MGP, AKR1C2, LGALS3BP, AKR1C1, OAS1, KRT18, ADGRE5, RRBP1, GPX3, KYNU, FOSB, FABP4,
APOLD1, COL9A3, G6PD, KLF5, TENT5A, S100P, TLR4, SLC2A6, PELI2, BST2, MGLL, PSMB8, IFI44, HMGCS2, OAS2, RNF167, TPPP3, OAS3, GCH1, HERC6, MNAT1, TAP1, SOBP, CXCL12, OASL,
CDKN1A, IFIT3, GSTP1, WARS1, ATF3, FGF13, FHL1, PPIF, CXCR4, SFRP1, GDPD5, MT1F, RIGI, PSMB9, ANO10, RRAGD, SLC26A2, SCGB2A2, SKIC8, HLA-B, TKTL1, PARP12, ABCG1, PIP, KRT14,
LGALS3, S100A2, VNN1, TNS3, MT1E, FXYD6, TPBG, ID1, RSAD2, IFITM3, COL1A2, UBE2L6, CES1, ANXA6, SP110, XIC, TRIM22, MX2, ITM2C, NIBAN1, CLEC3B, RPS6KA1, SERPINB5, SH3BP4, MATN2,
TNFSF10, RELB, XBP1, LGALS8, AKR1B1, TFF3, HLA-F, TIMP2, KLF4, HLA-C, PTPRN2, ID4, PRDX2, SULT1A1, HERC5, CNTN1, DACH1, L1CAM, SPARC, TSPAN7, SYNM, TRIB3, NMU, SORBS2, CREG1,
HPCAL1, SLC27A2, SPATS2L, FAR2, AZGP1, UGDH, CPA3, AOC1, ASS1, TST, SDC4, UCHL1, SLC22A4, ERAP2, GPM6B, TNFAIP2, SLC38A1, ALDH3A2, LGALS1, IFITM2, MAF, NQO1, HAL, EPCAM, SERPINE2,
INPP1, TOMM34, GNA11, GAREM1, MT1H, MT1X, SLC26A3, CDH1, SOX9, CCND3, PIP5K1B, TIMP4, DNAJC12, MAGED2, EGR1, TRIM16, IER2, MT2A, PLAGL1, MBOAT7, MAP7, EZR, ABLIM1, SLC18A1, TAGLN2,
FSTL1, SAMHD1, KRT17, WFDC1, ACP5, MBL2, AACS, TUBA1A, SFN, USP18, CX3CL1, TMEM100, DMBT1, DDX60, ADIRF, SLC2A10, ITIH5, CLEC2B, LIMA1, IGFBP4, DENND2D, VPS37B, AXL, SLC25A46, KRT23,
IFI35, CST3, SEL1L3, IFIT5, CEACAM1, CFD, PTGDS, NCALD, TUBA4A, HLA-A, HTRA1, ASB9, COL3A1, CACNA2D2, ATP6V1D, CA12, KRCC1, MT1HL1, TRH, CAPN6, LIPG, PTHLH, SLC12A7, KRT7, CAPN3,
LAMP3, INAVA, IRF9, INPP4B, CLC, PRKCZ, RPS6KA5, TLE4, ASCL1, EPHX1, PLIN2, MYH11, ANXA1, LHFPL6, CD36, PRKACB, ACKR3, FOS, RBM34, CHN2, TMEM208, FCER1A, DHRS9, WWP2, TGFA
